Organism: Homo sapiens
Source: Enrichr library LINCS L1000 Chem Pert Consensus Sigs
Set type: genes differentially expressed after treatment with a drug or compound
Resource: https://maayanlab.cloud/sigcom-lincs/#/Download

Up-regulated or higher (245):
LGR4, DIRAS3, ARFGAP3, PRR4, NTS, PCSK1N, PRSS21, CRISP3, AOC1, GZMK, USP46, STON1, SLC39A4, COL1A2, RBM34, GMDS, USP36, PRKCH, BCL2A1, SOAT1, ARHGEF3, TPM4, WT1, MPPED2, SERPINB2,
ENC1, SLC2A5, ADAMDEC1, SLC4A4, ROBO1, CXCL5, FABP7, MGAT4A, TRIB2, PSMC3IP, PDGFC, RHOBTB1, SLC7A5, EFNB2, DLK1, G6PD, INSM1, SFRP1, ASAP2, ATP9A, MFAP5, PLP1, CSF2RB, PCNA, SOBP,
KLRC3, CNR1, GNLY, NAP1L3, ANXA3, TMEM164, MT1X, KYNU, KCNMA1, PDE8B, MGAM, KCNE4, PTHLH, CEACAM8, TOX, FGF2, CALB1, STMN2, PTX3, RGS7, STATH, SNAP25, SCG5, PCOLCE2, MINK1,
CTSA, MMP1, DEFA4, DHRS2, CADM1, FUT9, AKR1C2, CLC, CDKN2C, KCNJ16, TREM1, NOX4, CNIH3, GRIA2, ELF4, ANPEP, RNF128, RGS13, RBP1, MT1H, CDH2, S100P, TMX4, CHMP4A, CAMK2N1,
PIK3CB, MMP8, SAMD4A, SRC, DMD, AGRN, BRINP3, AHR, PBX1, NR2F1, ZIC1, COL6A3, MEIS2, LRRN3, TENT5A, NEUROD1, COL4A5, SNRPB, TKTL1, CACNA1A, WNT5A, B3GALNT1, MLLT11, AHNAK2, NLGN1,
TRPC1, SCG2, DCBLD2, CPE, SOCS6, CES2, CST3, CDC42BPB, PRKACB, AKR1C3, SCG3, MYH2, PLOD2, INAVA, LGALS3BP, IGLL1, NAP1L2, CDKN3, PKM, HLF, TIMP4, LMO4, SORL1, F5, CD96,
PSPH, MS4A3, COLEC12, ST8SIA1, FLNA, S100B, SLC35F5, FHL1, PAM, KRT19, TYMS, PLCB1, TCN1, TMEM100, HAS2, F3, CDR2L, RBP4, HBD, SLC16A4, OAT, CCL4, SLC24A3, EPB41L1, GAP43,
LAMA3, TPTE, GZMB, FOXJ3, PEG10, MMP10, BPI, CCL8, PITX1, NBEA, PPM1H, CHGB, PRKD1, CRTAM, ITK, ACE2, ZNF432, POU4F1, SPOCK2, PHLDA1, DZIP1, SH3GL2, CA11, DKK1, CD40,
NQO1, S100A2, PPP2R2B, KRT13, BHLHE41, PAX6, TCEAL2, L1CAM, CAMP, PCSK1, B4GALT4, LGR5, IFRD2, FTH1, DMXL2, NFATC3, DIP2C, EREG, CLGN, PEG3, SNAPC1, CTSW, ZNF329, CXCL1, CA9,
DIRAS2, VAMP2, PDPK1, SERPINA1, FBXO11, SGCB, MAP9, TGFBR3, CYP1B1, GALC, NACC2, TGFB1, GCH1, FGFR3, MT2A, LYZ, CST7, SLC3A1, CRYAB, ATP13A2

Down-regulated or lower (246):
A2M ABCB4 ACAD8 ACAT1 ACSL5 ADGRF5 ADGRG2 ADH1C ADPGK AEBP1 AHNAK ALCAM ALDH1A2 APCS AQP9 ARHGAP45 ARL5A ASPN ATG3 ATP8B1 BAAT BLNK C2CD2 C4BPA C8B
C9 CA2 CALHM2 CASP2 CCN2 CCNE2 CCZ1B CD200 CD300A CD36 CD53 CD55 CD93 CD99 CDH1 CEACAM5 CEP68 CES1 CFHR2 CHEK2 CHP1 CHSY1 CIAO3 CLCA1 CLDN5
CLDND1 CLMN COL4A1 CRABP1 CRABP2 CTR9 CXCL14 CXCL2 CYP4B1 CYTH4 DACH1 DCN DEFB1 DEPP1 DNAAF1 DNASE1L3 DNMBP DPYSL2 DUSP1 EFNA5 EIF5A ELK3 ELOVL5 EMC2 EPHB2
ERG ETS2 EXPH5 EZR F12 FABP4 FADS2 FAR2 FCRL2 FGA FGB FGF9 FGG FGL1 FLI1 FRZB GADD45B GAL GMFG GSTA4 GTF2H3 GUCY1A1 HABP2 HAUS2 HEATR1
HERPUD1 HILPDA HLA-DOB HMBOX1 HMGCS1 HOXD1 HPGD HPX HSD17B6 HSPA6 HTATIP2 IFI27 IFI6 IFIT3 IFT57 IGF1 IKZF1 ITIH1 JCHAIN KCNS3 KLF4 KLF6 KLK12 KRT1 KRT2
LAMP3 LAPTM5 LIMCH1 LIMD1 LMO3 LRRC37A3 LSM5 MAN2A1 MEF2C METAP2 MMP7 MOB4 MRPS28 MTERF3 MTUS1 MUC2 MX1 MYB MYH11 MYLK MYO1B MZB1 NARS2 NCOA2 NNMT
NOC3L NPIPB3 NPY1R NUP37 OAS1 OLA1 OPN3 OXA1L PAK1 PBX3 PCMTD2 PCOLCE PELI1 PGGHG PHF20 PIGF PLA2G2A PLAC8 PLCG2 PLEKHF2 PLS3 PODXL PPP1CC PROM1 PTDSS1
PWP1 PXMP4 RALGPS2 RAPGEF2 RAPGEF5 RASL11B RASL12 RCN1 REEP1 RGCC RGS10 RGS16 RGS2 RGS5 RIDA RNASE6 RPS4Y1 RPS6KA2 RUFY3 SC5D SCGB1D2 SDC1 SDS SELENOP SERPINB9
SERPINF1 SFTPA2 SFTPB SFTPC SFTPD SH3BGRL SINHCAF SLC35F2 SPARCL1 SPINK1 SPINK2 SPINK5 SPON1 SPON2 SRGN SSR3 ST3GAL5 ST6GAL1 STEAP1 STK10 SWAP70 SYBU TAOK1 TCF12 TCF4
TFPI TMC5 TMEM204 TMEM45A TMEM87A TMSB15A TPD52 TPPP3 TPST2 TRIM21 TSPAN8 TUBA1A UGT2B15 WBP1L WFDC2 YWHAE ZBTB20 ZNF160 ZNF264 ZNF611 ZNF652

Gene list: RN-1734
